ceftazidime-1721
Homo sapiens, Harmonizome dataset CMAP Signatures of Differentially Expressed Genes for Small Molecules

Set type: small molecule perturbation
Association: gene-small molecule associations by differential expression of gene following small molecule perturbation
Measurement: gene expression by microarray

Increased expression (99):
- ABCF2 (ATP binding cassette subfamily F member 2)
- ABHD3 (abhydrolase domain containing 3, phospholipase)
- AMT (aminomethyltransferase)
- AP3D1 (adaptor related protein complex 3 subunit delta 1)
- BMP15 (bone morphogenetic protein 15)
- BPHL (biphenyl hydrolase like)
- C4BPA (complement component 4 binding protein alpha)
- CAMK1G (calcium/calmodulin dependent protein kinase IG)
- CASP2 (caspase 2)
- CDIP1 (cell death inducing p53 target 1)
- CKMT2 (creatine kinase, mitochondrial 2)
- CRAT (carnitine O-acetyltransferase)
- CRYM (crystallin mu)
- CSNK1D (casein kinase 1 delta)
- CXCR3 (C-X-C motif chemokine receptor 3)
- CYP2E1 (cytochrome P450 family 2 subfamily E member 1)
- DDX28 (DEAD-box helicase 28)
- DEF8 (differentially expressed in FDCP 8 homolog)
- DGCR11 (DiGeorge syndrome critical region gene 11)
- DNAJB5 (DnaJ heat shock protein family (Hsp40) member B5)
- DPYSL4 (dihydropyrimidinase like 4)
- DUS2 (dihydrouridine synthase 2)
- DXO (decapping exoribonuclease)
- E2F1 (E2F transcription factor 1)
- EFNB3 (ephrin B3)
- FBLN1 (fibulin 1)
- FBP1 (fructose-bisphosphatase 1)
- FH (fumarate hydratase)
- FLOT1 (flotillin 1)
- GABRR2 (gamma-aminobutyric acid type A receptor subunit rho2)
- GADD45GIP1 (GADD45G interacting protein 1)
- GJD2 (gap junction protein delta 2)
- GPR107 (G protein-coupled receptor 107)
- GPR21 (G protein-coupled receptor 21)
- GPSM2 (G protein signaling modulator 2)
- GUCA1B (guanylate cyclase activator 1B)
- HDAC5 (histone deacetylase 5)
- HGF (hepatocyte growth factor)
- HIF1AN (hypoxia inducible factor 1 subunit alpha inhibitor)
- HMCES (5-hydroxymethylcytosine binding, ES cell specific)
- HOXA5 (homeobox A5)
- IFT27 (intraflagellar transport 27)
- IGKV1D-13 (immunoglobulin kappa variable 1D-13)
- IL27RA (interleukin 27 receptor subunit alpha)
- INTS1 (integrator complex subunit 1)
- ITGB5 (integrin subunit beta 5)
- JAG2 (jagged canonical Notch ligand 2)
- KLK5 (kallikrein related peptidase 5)
- KYNU (kynureninase)
- LINC03124 (long independently transcribed non-coding RNA 3124)
- LRRC41 (leucine rich repeat containing 41)
- MANEA (mannosidase endo-alpha)
- MMP25 (matrix metallopeptidase 25)
- MPI (mannose phosphate isomerase)
- MXRA8 (matrix remodeling associated 8)
- NR4A1 (nuclear receptor subfamily 4 group A member 1)
- NUDT2 (nudix hydrolase 2)
- NXT2 (nuclear transport factor 2 like export factor 2)
- OPRL1 (opioid related nociceptin receptor 1)
- PAFAH1B3 (platelet activating factor acetylhydrolase 1b catalytic subunit 3)
- PARD3 (par-3 family cell polarity regulator)
- PCGF2 (polycomb group ring finger 2)
- PEX1 (peroxisomal biogenesis factor 1)
- PIAS4 (protein inhibitor of activated STAT 4)
- PLIN2 (perilipin 2)
- PPP1R14D (protein phosphatase 1 regulatory inhibitor subunit 14D)
- PRPH2 (peripherin 2)
- RAB4B (RAB4B, member RAS oncogene family)
- RHOT2 (ras homolog family member T2)
- RNASE6 (ribonuclease A family member 6)
- RRP15 (ribosomal RNA processing 15 homolog)
- S1PR4 (sphingosine-1-phosphate receptor 4)
- SCARB2 (scavenger receptor class B member 2)
- SEMA4C (semaphorin 4C)
- SERBP1 (SERPINE1 mRNA binding protein 1)
- SGSH (N-sulfoglucosamine sulfohydrolase)
- SIGLEC7 (sialic acid binding Ig like lectin 7)
- SMAD3 (SMAD family member 3)
- SPIDR (scaffold protein involved in DNA repair)
- SPRYD7 (SPRY domain containing 7)
- STK25 (serine/threonine kinase 25)
- STRN (striatin)
- STS (steroid sulfatase)
- SUGP1 (SURP and G-patch domain containing 1)
- TDRKH (tudor and KH domain containing)
- TLE1 (TLE family member 1, transcriptional corepressor)
- TOX4 (TOX high mobility group box family member 4)
- TRAF1 (TNF receptor associated factor 1)
- TRIB2 (tribbles pseudokinase 2)
- TRIL (TLR4 interactor with leucine rich repeats)
- TRMT2A (tRNA methyltransferase 2A)
- UBE2D2 (ubiquitin conjugating enzyme E2 D2)
- USB1 (U6 snRNA biogenesis phosphodiesterase 1)
- USP34 (ubiquitin specific peptidase 34)
- VARS1 (valyl-tRNA synthetase 1)
- WDTC1 (WD and tetratricopeptide repeats 1)
- YIPF4 (Yip1 domain family member 4)
- ZMYND8 (zinc finger MYND-type containing 8)
- ZNF32 (zinc finger protein 32)

Decreased expression (100):
NDUFA3, MCAT, NOP10, MFSD12, PAQR3, SERTAD3, FGL1, HINFP, DDA1, SMARCAL1, DAPP1, FMNL1, GTF2H4, PRELID3B, CLCN6, ZNF350, NAT9, ZNF280D, ATP6V0E2, NT5E, TBL3, ZNF175, LAGE3, PPP1R10, CBL,
GSTA4, CHMP1A, FADS2, NDUFAF3, CLASRP, SHTN1, RPRD2, TUBA4B, GATAD2A, RNF122, DNAAF2, ASAP1, DHRS3, TMPRSS6, METAP1, CLDN15, SELP, RHPN1-AS1, NDST2, RAB3IL1, SELENOW, CASD1, PLA2G12A, LSM1, ZIM2,
TOR4A, ZBTB48, ACIN1, GSK3A, DAAM1, ZNF140, ACTL6A, IPO4, ANKRA2, C8orf44, GSTM2, TVP23B, MAGOHB, ARB2A, STYXL1, KIF18B, PIP4K2C, ATG4A, TRIM22, PHYH, SAC3D1, IL4R, DAZAP1, SUPT5H, EVL,
TULP4, CX3CR1, HSPBP1, PRR14L, ARAP3, HCAR3, RNPEPL1, SH3GL1, DYNC1LI1, ZNF263, NUDT13, CTSG, DGLUCY, ZNF468, LRCH3, MPV17, PFDN1, OCEL1, GADD45A, SLC26A6, GCNT1, SUN2, ARRB2, UBL4A, CDK8
